Organism: Homo sapiens
Source: ChEA3 benchmark signatures
Content: genes that go down after a single transcription factor is knocked out, knocked down or overexpressed (GEO study)

Genes (201):
RHOB, RPL37A, PRPF40A, RARS1, RAB6C, SEC61B, CSDE1, RPS3, RPS14, SELENOF, USP1, HMGB2, RPF1, RPL23, TP53BP1, HSP90AA1, RPS3A, L1CAM, RPS25, TOP2A, RPS29, ID2, ANXA2, RPL35A, HSPA1A,
SLC25A5, RBBP7, RPLP1, CAPZA1, SUB1, HSPH1, EEF1A1, XIST, COX6B1, TMX2, NSA2, ASNS, COX7B, C2CD5, DTL, ATRAID, CTNNAL1, SLC25A3, EEF1A2, ATP5MG, HLTF, AMBN, RPL7A, HSPE1, HMGN3,
ETF1, RFC4, NDUFS6, NDUFA13, HNRNPU, RPS16, TUBA1C, RPL23A, PTBP1, RAB5A, HSPD1, CCT5, DSP, DDX21, RPLP2, SCAF8, TMEM126B, ARID5B, RPL30, SEPTIN2, BCAS2, POLR2B, RPL37, RPL27A, NUP107,
COX6C, WDR26, RPL10, FLNA, LSM3, CSE1L, ATP5PB, RPS7, CCN3, EIF3E, RPS27, OPHN1, RPL22, RPL38, HNRNPA3, NBPF15, XPO1, CA2, NACA, RPS2, ARL5A, ATP5PF, RAB13, RPL3, RPS26,
RPL27, FOXO3, TMA7, RPLP0P6, LAPTM4A, RPS21, CKB, SERBP1, ATF3, POLR2I, CENPU, DDX39A, RPL7, GOLGA8H, SLIRP, PTTG1, NDUFC2, NPM1, TAGLN2, HMGB1, EIF2S2, DDX50, RPS24, NUCKS1, TIPARP,
NUP43, MAFB, RPS4X, TNC, POMP, U2AF1, NBPF10, IRS2, HNRNPA1P10, NACA4P, SRP9, SET, RPS14P3, RPS28, RBX1, TARS1, NEFL, HMGN2, WDR83OS, GLO1, VPS26A, NOC3L, NOP10, NDUFA1, SNRPG,
MELK, ZMPSTE24, NAA50, RPL39, H2AZ1, RPL41, IARS1, DYNLT1, PFN1, PPIA, ATP5PO, LTN1, PEG10, RPL14, LRPPRC, NDUFB3, PHIP, ARPC3, METTL17, CHCHD2, CERS6, PRC1, COX8A, MCM6, ID4,
BTBD1, S100A10, DHRS2, BOLA2, RPS23, TCEA1, PLS3, COX7A2, DHX15, PTGES3, NEFM, RPL9, TUBA1B, CFL1, RPS15A, RPL11, SLC38A1, DEK, DDX18, BLM, NDUFB4, EIF3L, HAT1, THUMPD2, POLD3,
RPS13

Experiment: FLI1 EWSFUSION EXPRESSION HUMAN GSE1822 CREEDSID GENE 1187 DOWN
